# 4-Hydroxynonenal 5283344 human GSE2397 sample 3082

Organism: Homo sapiens
Source: Enrichr library Drug Perturbations from GEO
Set type: genes differentially expressed after treatment with a drug or compound
Resource: http://www.ncbi.nlm.nih.gov/geo/

Up-regulated or higher (218):
ABHD3, ABL2, ACTB, ACTG1, ACTRT3, ADM, AHSA1, AMOTL2, ANKMY2, ANLN, ANXA1, ARRDC3, ASNS, ATF4, ATOSA, ATP6V1B2, ATP6V1C1, ATP6V1G1, AZIN1, BAG3, BRF2, CACYBP, CCDC117, CCN1, CCN2,
CCT3, CEBPB, CENATAC, CHORDC1, CHRNA5, CLDN12, CLEC2B, CLK1, CLU, COX6C, CSRP2, CTH, CTSL, CYTOR, DCAF6, DDIT3, DDIT4, DEDD2, DNAJA1, DNAJA4, DNAJB1, DNAJB11, DNAJB2, DNAJB4, DNAJB9,
DUSP2, EAPP, EEF1A1, EEF1A1P9, EEF1G, EGR1, EID3, EIF1, EIF1B, FAM225A, FBXO30, FHL2, FOS, FOSB, FRMD6, FTH1P5, FTL, GADD45A, GADD45B, GAPDH, GARS1, GCLM, GLA, GNPDA1, GPBP1,
GPX8, HERPUD1, HMOX1, HSD17B7, HSP90AA1, HSP90AB1, HSPA1A, HSPA1B, HSPA4, HSPA4L, HSPA5, HSPA6, HSPB1, HSPD1, HSPE1, HSPH1, HYOU1, IARS1, IDI1, IER5, INSIG1, KRT10, LOC100507455, LSM1, MAFF,
MAP1LC3B, MICB, MKNK2, MMADHC, MOAP1, MORF4L2, MRPL18, MSMO1, MT-ATP6, MT-CO1, MT-CO2, MT-ND3, MT-ND4, MTCH1, MTIF2, MXD1, NQO1, NUDT9, OSER1, P4HA2, PCID2, PLOD3, PMAIP1, PNPLA8, PPME1,
PPP1R15A, PPP2CB, PSAP, PSMA1, PSMD14, PTGES3, PTPRO, PURA, RBM23, RGS2, RPL12, RPL13A, RPL23A, RPL24, RPL27, RPL3, RPL30, RPL32, RPL34, RPL35, RPL36A, RPL39, RPL41, RPL6, RPL7A,
RPL8, RPL9, RPLP0, RPS13, RPS17, RPS18, RPS2, RPS20, RPS3A, RPS4X, RPS6, RPS8, RSL24D1, RSRC2, RTN4, RYBP, SAMTOR, SAT1, SDCBP, SELENOK, SELENOW, SEM1, SERINC1, SERPINH1, SESN2,
SFN, SFTA1P, SLBP, SLC38A2, SLC3A2, SLC7A11, SMG8, SNRPF, SNX3, SOD1, SRP14, SRXN1, ST13, STIP1, STX3, TAF7, TALDO1, TBPL1, TCEAL9, TENT4B, TFRC, TMEM135, TMSB10, TNFSF9, TPBG,
TPT1, TRIB3, TRIM26, TSPYL2, TUFT1, TXNRD1, TYW3, UBB, UBC, UBE2B, ULBP2, UQCRB, UQCRH, WASHC2C, WEE1, YBX1, ZFAND2A, ZNF267

Down-regulated or lower (382):
ANKRD27 UAP1 RRM1 CCND2 EXOSC4 MRPL14 AP1S1 IER2 ANP32A PPP1CC HNRNPAB RPL36AL PUF60 NRARP NUDCD1 ACTN4 POLE3 OTUD6B FBXO5 TXLNG ARPC5L NUS1 TIPARP SLC52A2 PRC1
JTB RRM2 MRPL15 SCO2 RPL18AP3 KIF5B TMEM181 SSR3 RACGAP1 MRPL32 MRPL3 RGS4 C1QBP SRSF6 GMNN SRSF9 MT1H PRPF4 PA2G4 RPS14P3 SHC1 TLNRD1 UBE2S ZNF593 EIF3A
MAD2L1 PNPT1 NOLC1 CEBPZ H3-3B TXNDC5 PPRC1 PNMA1 ODC1 YWHAQ TMEM203 LINC00621 EIF4A3 ZC3H15 USP1 SYNGR2 PTP4A2 POLR2H PUM1 LARP1 DEPDC1B SNRPD3 EIF6 SELENOT DNAJA3
ETF1 DKC1 PTDSS1 LYPLA1 CHCHD4 UHRF1 TUBA4A IMP3 ZC3HAV1L EBNA1BP2 MCM3 UBE2N CDV3 LBR NDUFAB1 PNP SYNCRIP CDC123 CDK1 CBX3 SEH1L AFG3L2 MALSU1 SRM RBM28
MRPL34 CTPS1 TOMM20 CCNB1 NIP7 PITPNB HMGN4 G0S2 DUSP5 TUBA1B HNRNPF DYNLL1 HIF1A RANBP6 DEGS1 POLR1C TUBB4B ISCU BMI1 IPO7 DDX47 RPIA GGCT PTMAP5 KLF10
UCHL3 BUB1B NOC3L DDX3X DNMT1 TTC19 GTPBP4 MT2A TMX1 PPIF HMGN3 DDX21 MTERF3 ENOPH1 PBK MYC EFR3A PTRH2 SNHG7 RABGGTB RRS1 KIF2C KPNA3 UBQLN2 NOL11
SLC25A32 ZNF286B DIMT1 TMEM138 MT1E JUN KPNA2 MRPS30 PROCR CHD1 ADORA2B GRPEL1 DHX33 UCK2 C2orf69 PCNA GAR1 YTHDF1 WDR45B DDX5 MTDH PBDC1 ZWINT PSMC6 LUC7L3
RPL7L1 POP7 STARD7 LOC100505584 NACA4P KDELR2 CCNA2 TRMT10C BTBD1 COPRS AGPAT5 CNBP F8A1 CCT2 NXT1 PUS7 PCBP1 SNRPD1 ISOC1 NFKB1 CDC20 NDUFS6 RRAGA TRMT6 NAA50
CSK TPX2 DDX18 NETO2 POM121C FJX1 MT1F ABCE1 CBX1 SRFBP1 LRRC47 MRPL36 MT1M SH2B3 AGO2 GORASP2 WDR82 SMIM15 MT1HL1 JAG2 EEF1E1 DBF4 SLC35F2 ATAD2 DCTPP1
SRSF2 NUDT19 NOP56 WDR5 SINHCAF RAN ZNF232 DEK ZHX1 MTHFD1 CDK2AP1 UQCRFS1 ERH HNRNPH1 BEX3 NMD3 GLRX GEMIN5 GOLPH3 H2AX RCC1 LMNB1 ARL6IP1 MT1X NDUFAF4
BUB3 NUSAP1 MTPAP SRPK1 ZMYND19 BCL2A1 PSMG1 BAZ1A UTP4 SNHG15 SERBP1 ENC1 ACTN1 EIF1AX BLCAP HNRNPR RNPS1 PLK1 LYAR CORO1C TMEM33 THAP12 SETP4 MYD88 TBCA
SET MAK16 SEPHS2 TIMCC LPCAT1 UBE2Q2 MRPS2 WDR43 SRSF1 IER3 POLR2B AIRIM PFN1 TRIM28 PSMA4 EPHA2 YWHAB REXO4 TBC1D14 GTF2IP1 SERPINE1 NOM1 CPNE3 COA7 MRPS17
H2AZ1 ZNF672 SHLD2 CALM2 IFNGR2 RBM12 NPTN NOP58 SEC31B WDR3 AMD1 SNHG17 CHCHD1 TMEM70 PABPC4 DUSP7 SNHG1 SMAGP NOB1 CDK4 C2CD2 TUBB3 RRP1B TUSC1 SLC16A1
SMNDC1 AXL STAU1 ATP13A3 SURF6 MARS2 TOMM5 MAT2A HJURP ASNSD1 MIR1244-3 NBPF10 CDCA8 B4GALT5 SELENOF TUBB CCDC86 PLD6 DHX15 KIF11 IRF2BPL MAP3K21 ABL1 LYSMD2 GNPNAT1
NBPF15 RIC8A PTBP1 SMURF2 SUMO2 RPF2 TMPO UBP1 BIRC2 GINS1 UBE2T NAF1 FABP5 SEC16A MELK SUB1 ZNF706 NUP35 PTMA TMEM14C GNL3 HNRNPA0 AURKA NOP2 NSUN2
CYC1 TRA2B EMC6 MRFAP1 CD81 KIF18B NIFK

Study: GSE2397
